CPC013 MCF7 24H-s1297-10.0
Homo sapiens, Enrichr library LINCS L1000 Chem Pert

Set type: genes differentially expressed after treatment with a drug or compound
Resource: https://clue.io/

Up-regulated or higher (104):
ZPBP, MTCL2, ARIH1, ADRA1A, ZSCAN16, PPP2R3C, ACAA2, BAHCC1, AIMP2, ARHGAP28, BAZ2A, C1orf35, BMP10, LMO4, AKIRIN2-AS1, EPOR, ADAM17, ATRAID, ATP2A3, BMP1, PIK3R3, ZYX, ZRSR2, MIS18A, CYP2A7P1,
CCNF, CCDC170, CAND2, PRPF18, MTMR8, CHRNA4, FAM234B, SYNRG, DNAJC22, ZNF93, TMT1A, GPR153, TGM2, COL2A1, BCR, CLDN15, ZNHIT1, CYP3A43, CLDN7, LINC00574, CREB1, ZNF783, UTP25, CACNA2D2, SLC26A1,
KLHL21, ARHGEF10, ZZEF1, PIGB, GPRASP3, OPRM1, PROS1, LOX, ZSCAN12, SPDL1, NPRL2, EIF5A, CRYZ, OGFOD1, CCNH, C6orf120, MBNL1, CDK17, CAT, IFNA2, KIRREL1, DPT, ANKRA2, ZNF79, IL21R,
CYP51A1, ZNHIT3, ZNHIT6, XYLB, CPA1, CAND1, LAMB4, ALOX5AP, BCLAF1, RREB1, BIRC3, OTOF, INVS, ZNHIT2, CCHCR1, ATP2B3, RAB11A, PNLIPRP2, RNF34, ADRB3, COPZ1, RNMT, PLXDC1, NR3C1, DMWD,
CIAPIN1, NQO2, CASP1, ZNF443

Down-regulated or lower (98):
- CCL5 (C-C motif chemokine ligand 5)
- BBLN (bublin coiled coil protein)
- FLT1 (fms related receptor tyrosine kinase 1)
- ALDOC (aldolase, fructose-bisphosphate C)
- EGFR (epidermal growth factor receptor)
- CCDC15 (coiled-coil domain containing 15)
- TOPBP1 (DNA topoisomerase II binding protein 1)
- CALML3 (calmodulin like 3)
- JMJD7 (jumonji domain containing 7)
- FOLH1 (folate hydrolase 1)
- ADRB2 (adrenoceptor beta 2)
- QTMAN (queuosine-tRNA mannosyltransferase)
- WIPF2 (WAS/WASL interacting protein family member 2)
- GRN (granulin precursor)
- ARID5B (AT-rich interaction domain 5B)
- CHEK2 (checkpoint kinase 2)
- LAGE3 (L antigen family member 3)
- ABCG1 (ATP binding cassette subfamily G member 1)
- AGPAT5 (1-acylglycerol-3-phosphate O-acyltransferase 5)
- AMD1 (adenosylmethionine decarboxylase 1)
- NNT (nicotinamide nucleotide transhydrogenase)
- COMMD4 (COMM domain containing 4)
- ATP2C1 (ATPase secretory pathway Ca2+ transporting 1)
- HCG4 (HLA complex group 4)
- KCNA2 (potassium voltage-gated channel subfamily A member 2)
- ANO10 (anoctamin 10)
- CES3 (carboxylesterase 3)
- DVL2 (dishevelled segment polarity protein 2)
- TMEM109 (transmembrane protein 109)
- KAT6A (lysine acetyltransferase 6A)
- EHMT1 (euchromatic histone lysine methyltransferase 1)
- ADAM5 (ADAM metallopeptidase domain 5 (pseudogene))
- CDK4 (cyclin dependent kinase 4)
- CDKN1A (cyclin dependent kinase inhibitor 1A)
- ADAMTS7 (ADAM metallopeptidase with thrombospondin type 1 motif 7)
- CAPN3 (calpain 3)
- CLOCK (clock circadian regulator)
- AKAP13 (A-kinase anchoring protein 13)
- TPD52L2 (TPD52 like 2)
- ZNF586 (zinc finger protein 586)
- CENPN (centromere protein N)
- GABBR2 (gamma-aminobutyric acid type B receptor subunit 2)
- KIF14 (kinesin family member 14)
- APOL5 (apolipoprotein L5)
- ANXA2P1 (annexin A2 pseudogene 1)
- LHCGR (luteinizing hormone/choriogonadotropin receptor)
- AGK (acylglycerol kinase)
- ACTB (actin beta)
- BCAR3 (BCAR3 adaptor protein, NSP family member)
- CDK16 (cyclin dependent kinase 16)
- CTRL (chymotrypsin like)
- LSR (lipolysis stimulated lipoprotein receptor)
- DOP1A (DOP1 leucine zipper like protein A)
- KIF15 (kinesin family member 15)
- TNIP1 (TNFAIP3 interacting protein 1)
- FOXN1 (forkhead box N1)
- CHCHD7 (coiled-coil-helix-coiled-coil-helix domain containing 7)
- DUSP7 (dual specificity phosphatase 7)
- ALDH3B1 (aldehyde dehydrogenase 3 family member B1)
- MYL9 (myosin light chain 9)
- PGGHG (protein-glucosylgalactosylhydroxylysine glucosidase)
- PIP4K2B (phosphatidylinositol-5-phosphate 4-kinase type 2 beta)
- ANKRD2 (ankyrin repeat domain 2)
- CASKIN2 (CASK interacting protein 2)
- LRRC41 (leucine rich repeat containing 41)
- ELL (elongation factor for RNA polymerase II)
- RAI14 (retinoic acid induced 14)
- CHKB (choline kinase beta)
- EXOC2 (exocyst complex component 2)
- DHX9 (DExH-box helicase 9)
- CNOT4 (CCR4-NOT transcription complex subunit 4)
- PSME2 (proteasome activator subunit 2)
- MTCL1 (microtubule crosslinking factor 1)
- GPD2 (glycerol-3-phosphate dehydrogenase 2)
- CBS (cystathionine beta-synthase)
- RBM15B (RNA binding motif protein 15B)
- SYPL1 (synaptophysin like 1)
- PPIA (peptidylprolyl isomerase A)
- CLDN11 (claudin 11)
- ANXA2P2 (annexin A2 pseudogene 2)
- GRIN1 (glutamate ionotropic receptor NMDA type subunit 1)
- AUP1 (AUP1 lipid droplet regulating VLDL assembly factor)
- TMCO1 (transmembrane and coiled-coil domains 1)
- DHRS12 (dehydrogenase/reductase 12)
- ZNF132 (zinc finger protein 132)
- TACC2 (transforming acidic coiled-coil containing protein 2)
- TAX1BP1 (Tax1 binding protein 1)
- CD3G (CD3 gamma subunit of T-cell receptor complex)
- MNAT1 (MNAT1 component of CDK activating kinase)
- ASMT (acetylserotonin O-methyltransferase)
- LBR (lamin B receptor)
- DUSP3 (dual specificity phosphatase 3)
- CALCRL (calcitonin receptor like receptor)
- E2F4 (E2F transcription factor 4)
- TM9SF3 (transmembrane 9 superfamily member 3)
- IRF5 (interferon regulatory factor 5)
- ALDH18A1 (aldehyde dehydrogenase 18 family member A1)
- ATP2A3 (ATPase sarcoplasmic/endoplasmic reticulum Ca2+ transporting 3)
